# KU-C103443N

Organism: Homo sapiens
Source: Enrichr library LINCS L1000 Chem Pert Consensus Sigs
Set type: genes differentially expressed after treatment with a drug or compound
Resource: https://maayanlab.cloud/sigcom-lincs/#/Download

Up-regulated or higher (245):
ACTA1, ACTC1, ACTN2, ADAMTS1, AGT, AHCYL1, AHNAK, AHNAK2, AKAP12, ALDH4A1, ANG, APOA1, AREG, ARHGAP29, ARL8B, ASNS, ASPN, ATP2A1, AZGP1, BCHE, BHLHE40, BIN1, C1R, C1S, CAPNS1,
CASQ2, CBS, CD99, CDC45, CEBPG, CFB, CHRDL1, CHST2, CKB, CKM, CLDN3, CLDN4, COL14A1, COL15A1, COL5A2, COL6A2, COLEC12, COMP, CRISPLD2, CSRP3, CYBRD1, DCN, DDIT4, DEGS1, DES,
DNAJA3, DPP4, EDEM1, EFEMP1, EFNA1, ELK3, ELOVL5, EMP1, EMP3, EMX2, EREG, FADS2, FASN, FBLN1, FBLN2, FMOD, FOSB, FSTL1, FXYD1, FXYD3, GALNT7, GATM, GDF15, GLS, GMPR,
GPX1, GREB1, GSTA4, GSTT1, GTPBP8, HACD1, HMGCS1, HOXA11, ID4, IFI27, IFITM1, IFITM2, IFITM3, IGFBP2, IGFBP6, ITGBL1, JUN, JUND, KANK1, KCNE4, KLHL41, KLK11, KLK2, KLK5, KLK7,
KLK8, KRAS, LAMC1, LCN2, LDB3, LEPR, LGALS1, LGR5, LIF, LPP, LRIG1, LRRC17, LUM, MAP4K4, MB, MDK, MFAP5, MGLL, MICAL3, MME, MRPS35, MSLN, MSRB2, MTMR11, MYBPC1,
MYH2, MYH3, MYL1, MYL2, MYOT, MYOZ2, NBL1, NCAM1, NEFH, NID1, NRIP3, NUP85, NUPR1, NXN, OLFM4, OLFML2A, P2RX4, PCK2, PCP4, PDGFRL, PDLIM2, PDLIM3, PDLIM5, PDZRN3, PGC,
PHGDH, PHLDA2, PHYH, PLA2G2A, PLAGL1, PLAT, PLN, PLPP3, PLTP, PMP22, POLR2I, POSTN, PPP1R15A, PPP1R3C, PRSS8, PRUNE2, PSAT1, PSMD8, PTGES, PTP4A3, RAB4A, RAMP1, RCN1, REEP1, REG1A,
REG3A, RHOBTB1, RNASE1, RNF43, RNH1, RPS4Y1, RTN2, RYR1, SACS, SCD5, SERPINB2, SETBP1, SHOX2, SIAH2, SINHCAF, SIRT3, SLC16A1, SLC16A6, SLC1A4, SLC3A2, SLC4A4, SLC7A1, SLC7A11, SLN, SLURP1,
SMAD1, SMPX, SORBS1, SORD, SOX11, SOX9, SPON1, SPRY1, SQLE, SRPX, SSPN, STAG2, STK39, TBCB, TCF4, TFAP2A, TFF1, TFPI, THBS4, TIMP1, TLK2, TM4SF1, TMEM147, TMEM158, TNNC2,
TNNI1, TNPO1, TNS1, TPPP3, TRIO, TRIP10, TSC22D3, TSPAN8, TTC17, TTN, TUBB2A, UCHL1, USP13, VCAN, VEGFA, VGLL4, YBX3, ZFP36L1, ZIC1, ZNF146

Down-regulated or lower (239):
AAMDC, ACOT7, ADA2, ADAM10, ADGRE2, ADM, ALCAM, ALG8, ALOX5, AMPD3, ANGPT1, ANKMY2, ANKRD46, ANXA1, APOBEC3A, AQP3, ARL3, ASCL1, ATP5F1C, ATP6V1C1, ATP6V1D, ATP8B1, BANK1, BCL11A, BEX3,
BLNK, BRD8, BZW2, C3AR1, CA2, CAMK2N1, CARMIL1, CASP9, CAV2, CCDC69, CCNA2, CCNC, CCR5, CCT2, CD14, CD1B, CD1E, CD3D, CD4, CD40, CD48, CD52, CD59, CD72, CDC42SE1,
CDKN3, CEACAM8, CENPX, CHGB, CHI3L1, CHP1, CITED2, CKS2, CLC, CLEC4A, CLEC7A, CLNS1A, CMC2, CNOT4, CNPY3, COTL1, CPB1, CPE, CRIPT, CRISP3, CROT, CTSC, CTSS, CTSW, CXADR,
CXCL10, CXCL13, CXCL9, CYBB, DAB2, DEFA4, DHRS2, DNAJA1, EIF3G, EML4, ENC1, ENOPH1, EPAS1, EVI2A, F5, FAM13A, FCGR3B, FDX1, FPR1, FYB1, GBP2, GCH1, GLIPR1, GRN, GRWD1,
HLA-DMB, HMGCS2, HSPA1A, HSPA8, HSPH1, ID1, ID2, ID3, IDO1, IGSF6, IK, IKBKE, IKZF1, IL1R2, INA, JADE1, JMJD6, KCNJ15, KCTD12, KIF20A, KLHL21, KRT17, KRT19, KRT7, L1TD1,
LEFTY1, LITAF, MAFB, MAGEA12, MAGEA3, MAGEA4, MAGEA6, MAP3K5, MAP7, MARCKS, MAST3, MEA1, MECOM, MGAT4A, MICB, MMP9, MNAT1, MNDA, MPC1, MS4A1, MSRB1, MYCBP, NAGK, NAIP, NDUFB5,
NEBL, NEDD9, NELL2, NLGN4X, NPL, NSA2, NTS, OLFM1, OSTF1, P2RY13, PAK1, PARP8, PFKP, PIP4K2C, PLXNC1, PODXL, POLR2K, PPME1, PPP1R14B, PRDX2, PRKACB, PROM1, PRR13, PTK2, PTPRN2,
RABGAP1L, RBM34, RCN2, RFNG, RGCC, RGS4, RIDA, RNF128, RPS27L, RRM2, RSL1D1, RUFY2, RUNX3, RWDD1, S100A9, S100P, SAP30, SCG5, SCGB1A1, SDC2, SERPINA1, SGK1, SKAP2, SLC20A1, SLC38A2,
SLC6A14, SLC7A7, SLPI, SNRNP25, SORL1, STAB1, STUB1, SUSD4, SYNJ1, TBC1D2B, TCIRG1, TCN1, TENT5A, THEMIS2, TIAM1, TIMM9, TLR1, TLR7, TM6SF1, TMBIM4, TNFRSF25, TOB1, TREM1, TRIM2, TRPS1,
TSPAN13, TSPYL5, TUBA4A, TXNDC9, UCP2, UPK1B, VNN2, WWP2, XPNPEP1, ZNF160, ZNF277, ZNF331, ZNF395, ZNF721
